Organism: Homo sapiens
Source: Harmonizome dataset LINCS L1000 CMAP Chemical Perturbation Consensus Signatures
Set type: small molecule perturbation
Association: gene-small molecule associations by differential expression of gene following small molecule perturbation
Measurement: gene expression by L1000 assay

Increased expression (4):
COG7, GPX2, CASP10, CCNB1

Decreased expression (2):
SNAP25 DNAJA3

Set: URB-597
